# AB-55-HO71_1uM

Organism: Homo sapiens
Source: Harmonizome dataset NIBR DRUG-seq U2OS MoA Box Gene Expression Profiles
Set type: drug perturbation
Association: gene-drug perturbation associations by differential expression of gene following drug perturbation
Measurement: gene expression by RNA-seq

Dose=1uM, Pirfenidone, TGFb pathway inhibitor;antifibrotic;TNF alpha synthesis inhibitor targeting TNF (Novartis, 40632)

Increased expression (1):
- APRT (adenine phosphoribosyltransferase)

Link: https://pubchem.ncbi.nlm.nih.gov/compound/40632
